Gene list: PYGM
Species: Homo sapiens
Database: Enrichr library LINCS L1000 CRISPR KO Consensus Sigs
Set type: genes differentially expressed after knockdown, knockout, mutation or overexpression of the named gene
Resource: https://maayanlab.cloud/sigcom-lincs/#/Download

Up-regulated or higher (247):
OAS3, MSLN, ATP5F1E, CARD10, CDH5, ADGRF5, ADGRG2, CCNL1, LGALS3BP, LAMB3, S100A11, BMP2, AKAP8, MCAM, RGS5, MCL1, ITIH5, PDZD2, MT1E, WFDC2, TXLNA, GAB2, CHD4, TPPP3, FILIP1L,
DEFB1, STAT3, RBP4, PLXDC1, STK10, DDA1, EGR3, EMP2, COL14A1, CFB, DDX21, LSM5, IL6ST, LRRFIP1, GNAS, EGR2, IGF1R, TGFB3, LMO2, FHL2, ASPN, SPON1, RAPGEF5, G0S2, ISLR,
HSPA6, MGLL, LAMA3, KRT18, LPL, UPK3B, PMAIP1, MYO1B, FBXW12, ANKRD11, GPR137B, IFIT1, FGFR1, SEMA5A, ALDH1A3, PELI1, IL6, EPCAM, JMJD1C, MMP19, TUBB2B, MX1, MXRA5, PNN, OAS1,
SLC2A6, HSPH1, RFTN1, ZNF423, KRT19, TNS1, PTGIS, EGR1, IRF7, CXCL14, DDX3X, SPRY4, OSBPL9, EDNRA, PTN, C3, CDKN1A, CNDP2, PPARG, SCUBE2, ANO1, MT1M, TNFRSF10B, NOTCH2NLA, IFI6,
FADS3, HOXC10, KDM6A, AMOTL2, BIK, SCG5, KIAA0040, FN1, ZNF160, SYBU, HBEGF, IFIT3, ISG15, ATP8B1, RAMP1, GDF15, RPS27L, HEY1, CFD, CTSH, ARHGEF40, COL15A1, OAS2, TIMP3, LY6E,
IFI27, CYP4B1, DUSP6, SPINK1, ADO, EGFL6, FABP4, BST2, CES1, GPX3, PLLP, C4BPA, RGCC, ADIRF, ARHGAP29, CHRDL1, SERPINF1, SERPINA1, SCGB2A1, MMD, ZMAT3, COL16A1, CXCL2, LIF, NPIPB3,
SERPINA5, SLC20A1, HSPB8, DLC1, TSPAN3, EEF1A2, TPP2, AKR1C1, TSPAN8, PLAAT3, MDK, VAMP8, APOD, GEM, AREG, MFAP4, MATN2, CRABP2, CCN2, SLIT2, LAMB1, THBS4, PCOLCE, NOLC1, THBS2,
NUTF2, IGF2BP2, NT5E, TFPI2, TAC1, CLEC3B, SP100, KCTD12, FOSB, CLIC5, OGN, DCN, RBMS1, CXCL8, ADAMTS5, IFI44L, KRT8, GOLGA8A, GSN, CD93, GALNT6, ESR1, BEX4, ZNF721, SPAG9,
LAMC2, IER5, CYBA, PLAT, CCN1, EIF2S3, PAPSS2, GOLGA8H, CPT1A, ATF3, AHR, HSPA1A, PTPRE, RUNX1, HAUS2, GPX7, TSPAN13, ZNF706, IGF1, MX2, APOLD1, MYH11, BTG2, PLK3, SPRED2,
EMP1, AKIRIN1, RBM5, LAMA2, LAMP5, A2M, KLF6, MGP, AKR1C2, SFRP4, RET, SPRY1, FRZB, UCP2, ASS1, PPP1R16B, MTUS1, SASH1, CDV3, OLFML3, CCL20, TIMP1

Down-regulated or lower (244):
ECI2, NEK2, EAF2, CA9, STAR, ZBTB18, ALDH1A1, LMO4, MCTP1, MBOAT2, DLGAP5, EPHA4, CPA3, GALNT12, SRC, TPD52L1, SAP30, TMEM158, MS4A1, TMEM38B, NTS, SLC4A4, PITX1, HDDC2, GLIPR1,
AK4, RPA2, EPB42, SERPINE2, KDM5D, ACTA1, ORC5, DLK1, KIF1B, MNDA, CD9, CITED2, TMEM106C, PBX1, FBXO11, FCER1A, SLC2A5, CLCA2, HMGCS2, PKP1, QDPR, SAMSN1, SLC16A1, S100A8, IMPA2,
ADM, SLC37A4, ADCY2, TTK, RXRA, CD2, FAM162A, PAN2, MS4A3, CCNA2, DIRAS3, CBX7, KCNMA1, FCN1, BASP1, DCXR, ATP8B4, EHBP1, VSNL1, CHAC1, CSTA, S100A9, ACTN1, ADGRE1, CD48,
CDC20, RRAGA, LTBP1, ALDH6A1, ERAP2, HBD, MAP7, ARHGAP22, KRT1, KCNN4, MPO, BUB1, CRCT1, GYPA, HMGB2, AMD1, RANBP1, DAPK1, HPF1, SCO2, GSTA4, KRT6A, IL2RB, G6PD, ELANE,
EREG, MMP12, CLIC3, DEFA4, CD69, ADAMDEC1, RAD23B, FGFR3, AHSP, S100A12, IGFBP1, ZNF274, CNR1, ATP8A1, APMAP, CKAP4, ACAT2, NDRG1, DNAJA3, CLCA4, PDSS2, PPBP, PTTG1, HP, CWH43,
PADI4, HMGN5, AKR1B10, SPTSSA, CHI3L1, PYGB, ARB2A, PTP4A1, SLC6A8, CXCL13, SNCA, GCA, MMP8, EIF2AK1, SLC25A11, CLU, RPS4Y1, IL7, GSTA1, NUSAP1, EFNB2, SV2A, GADD45G, NPR3, PIP5K1B,
CPVL, LYZ, S100A7, HMMR, CLGN, EPHX2, FERMT1, BNIP3, VPREB3, CXCL9, SRD5A1, IRF6, BNIP3L, BANK1, ALAS2, DEPP1, PLOD2, DCT, SPRR1B, NHERF1, PI3, SLC14A1, FGL2, GPR18, DUOX2,
PPP1R3C, LTF, PRG2, SLC17A3, ENO2, BPI, CLCN3, MARCKS, PRTN3, CST7, PSPH, TARP, IDO1, PRUNE2, BCL11B, MAP3K5, LOX, SLC2A1, ZNF226, SERPINB3, KRT16, ITGAE, MAD2L1, TFEC, FABP7,
CHPT1, HLF, CKB, PIN1, SELL, PREB, VCAM1, PRPF19, DHCR7, DNTT, GJA1, KDELR2, TMEM14A, LMNB2, ARG1, CD59, SREBF1, NME4, SLC5A6, APOBEC3B, CYP4F3, MDFIC, WDR7, P3H2, CEACAM8,
BCL2A1, EIF1AY, TIMM22, CENPU, PRKACB, GALNT1, BLVRB, TLE4, BIRC5, GZMK, PTX3, AKAP7, HLA-DQB1, OAZ2, TENT5C, BCL11A, CCR7, GZMA, CSGALNACT1
